Organism: Homo sapiens
Source: Enrichr library LINCS L1000 Chem Pert
Set type: genes differentially expressed after treatment with a drug or compound
Resource: https://clue.io/

Up-regulated or higher (9):
- KRT5 (keratin 5)
- CDK5R1 (cyclin dependent kinase 5 regulatory subunit 1)
- DBH (dopamine beta-hydroxylase)
- CLN5 (CLN5 lysosomal BMP synthase)
- ANKRA2 (ankyrin repeat family A member 2)
- AK2 (adenylate kinase 2)
- ABI2 (abl interactor 2)
- SLC29A1 (solute carrier family 29 member 1 (Augustine blood group))
- MCUR1 (mitochondrial calcium uniporter regulator 1)

Down-regulated or lower (5):
- GGCX (gamma-glutamyl carboxylase)
- CNDP2 (carnosine dipeptidase 2)
- IGFBP1 (insulin like growth factor binding protein 1)
- NALF2 (NALCN channel auxiliary factor 2)
- TMCO1 (transmembrane and coiled-coil domains 1)

Gene set: CPC001 VCAP 6H-mapp, l-erythro-10.0
